Experiment: PPARG OE MOUSE GSE2192 CREEDSID GENE 861 UP
Species: Mus musculus (genes given as human orthologs)
Database: ChEA3 benchmark signatures
Content: genes that go up after a single transcription factor is knocked out, knocked down or overexpressed (GEO study)

Genes (260):
PPIA, RAD21, SRSF2, ARHGDIA, PDAP1, AARS1, PKM, CKS2, MKI67, TRIM28, ANXA5, NRBP1, GAPDH, GPR137B, ID1, SEC13, SPP1, RBFOX2, RAN, PPA1, CFL1, H1-0, COX7C, LSM3, HPRT1,
FDPS, MCM7, GSTP1, BTG2, EMP1, H2AZ2, RPS11, BIRC5, LDHA, S100A4, PSMD5, MDH2, PSMC6, COL4A2, MCM5, ALDOA, NUCLEOLIN, CKS1B, COX7A2, HSP90B1, TAF10, PSMB2, TGIF2, ANK1, TIMM23,
PTMA, ANXA2, SLC7A5, H2AX, UQCR10, TMEM97, CAVIN1, ANGPTL4, NHP2, JUNB, LGALS1, TUBB6, RPL8, NR4A1, ATP5MK, LSM2, DAP, HINT1, CCNA2, S100A10, CCT7, RPA1, PLIN2, SLC25A4, ANLN,
ID3, H2AC16, TRIB3, COX6A1, TK1, DDIT4, PRMT1, DYNLL1, GARS1, FSCN1, EEF1D, CHD4, COX7B, MGST3, ACTB, GNG5, U2AF1, MSN, CDC20, PCNA, LMNA, PFKL, PGK1, HMGB3, NDUFA5,
HSP90AA1, PSMA2, H3C11, MRPL51, U2AF2, UBE2N, POLR2L, SNX3, ANXA1, TPM4, DBI, MYL12A, S100A11, CYB5R3, ASAP1, RANBP1, BANP, YBX3, YBX1, MPP1, BGN, ARF1, FBL, SGK1, FHL2,
ACTR3, RPS2, CDK2AP1, PTPRN, PPP1R14B, SEC61B, CCL7, TUBB3, ACTG1, RACK1, PSMB3, S100A6, SERPINH1, STMN1, RBM8A, PRDX6, GPC1, PLP2, PFN1, H2AZ1, MRPS14, CALM1, HNRNPL, HNRNPD, TUBA1C,
GSTO1, COL6A2, PTMS, HSPG2, TUBA1A, BANF1, TSPO, PLK2, HSPA9, CEBPD, MCM3, ID2, HMGA2, IL33R, ASNS, SNRPG, DSCAML1, CTPS1, TPI1, ACTN4, HSPD1, TMED10, PRNP, TAGLN2, UQCC2,
SLC25A5, PSMB6, HDGF, MAGOH, CDK1, CCT3, SNAI1, MAD2L1, ESD, UBE2S, STIP1, FAH, EGR1, TUBA1B, GSN, ANP32B, SNRPE, IER3, ATF4, TMSB10, VWA7, RUVBL2, CKAP2, PSMD1, ARF5,
NOP10, H2AC6, DDIT3, ACOT7, POMP, TOP2A, PGAM1, FABP5, BUD31, HSPA5, RBM3, SNRPD2, TBC1D20, ELOB, VARS1, CCT8, HSPA8, ALYREF, FDX1, UQCRQ, ARPC1B, NUTF2, LRRC59, COL4A1, EIF4A3,
NDUFB8, ATP5IF1, PSAT1, SMC4, PCBP1, AHCY, BAX, CDCA8, RPS27L, CCN2, DNAJC9, RBBP7, SNRPB, SRM, LSM8, IER2, NAV2, ERRFI1, PHB2, BDNF, PRDX1, PSMA3, ERH, SLC25A1, MYH9,
MAOA, ACTC1, CYCS, RPL22L1, FAM162A, PSMD14, HSPE1, RPL39L, EIF3C, CDK4
